HDSigDB Human 2021
Organism: Homo sapiens
Source: Enrichr
Each entry lists gene signatures collected for Huntington's disease research.

Markers Present In Sst Th GABAergic Neurons PMID26727548: HSPB3, MYH8, SPP1, NTS, GABRG1, NR4A2
Markers Present In Vip Chat GABAergic Neurons PMID26727548: NRP1, PHLDA1, PCDH15, NECTIN4, SLC18A3, AEBP1, SEMA5B
Markers Present In Vip Gpc3 GABAergic Neurons PMID26727548: NRP1, BCAR3, CRH, PBX3, MAB21L1
Markers Present In Vip Mybpc1 GABAergic Neurons PMID26727548: ITIH5, CRISPLD2, COX6A2, CXCL14, TPM2
Markers Present In Vip Sncg GABAergic Neurons PMID26727548: CADPS2, TPD52L1, NPY2R, RELN, EGLN3, MEGF10, TIPE3
Markers Sparsely Expressed In L4 Arf5 Glutamatergic Neurons PMID26727548: SHISA3, BGLAP, LEMD2, BARX2, MBNL3
Markers Sparsely Expressed In L6b Rgs12 Glutamatergic Neurons PMID26727548: TCEAL7, PAPPA2, FOXP2, DEFB1, MAPK13, TNMD, TRH
Markers Sparsely Expressed In SMC Myl9 Smooth Muscle Cells PMID26727548: PLAC9, VTN, EDN3, ACE2, SNHG18, SNCG
Metabolic Pathways Genes Enriched In Neurons Vs Astrocytes PMID17989291: ENO2, GLS, PGM5, GPD1, GAD1, PGM2L1, GOT2, ME2
MisMatch Repair Step 1B: Single Base Pair Mismatch Repair Initiation CHDI110: HMGB1, MSH2, TP53, MUTYH, MSH6
MisMatch Repair Step 2: Strand Discrimination CHDI110: RFC5, EGFR, ABL1, RFC1, PCNA, RFC3, RFC4, RFC2
MisMatch Repair Step 3: Mismatch Repair Excision CHDI110: HMGB1, FEN1, EXO1, WRN, RPA2, RPA1
MisMatch Repair: Organization Of MMR Proteins At Damaged Site CHDI110: PMS1, MLH1, MLH3, WRN, TP53, MCM9, PMS2
Nucleotide Excision Repair Step 4: DNA Re-Synthesis And Ligation CHDI110: POLD1, LIG1, CHAF1A, LIG3, POLK, POLE, PCNA
Proteins Enriched In Cerebral Cortex Of R6/2 Vs WT Mice PMID30902619: TUBB2A, DLST, PARK7, TUBB2B, IDH3A
Proteins Enriched In Cerebral Cortex Of YAC128 Vs WT Mice PMID30902619: ENO2, PDHB, DLAT, PARK7, IDH3A
Up-regulated Genes In Cerebellar Nuclei Of ATXN3-dupKI HOM Mice GSE117605: ACY3, POLR2A, PTPRB, IFI27, IFI27L1, IFI27L2, SOX8
Up-regulated Genes In Cerebellum Of Dox Treated FRDAkd Vs WT Mice At 3 Wk GSE98790: TIMMDC1, MRPS27, ARHGAP27, ALDH1L1, SLC38A5, ETNPPL
Up-regulated Genes In Dorsal Root Ganglia Of Dox Treated FRDAkd Mice At 12 Wk GSE98790: TPM3, MFSD2B, TBXAS1, LUC7L2, EMID1
Up-regulated Genes In Striatum Of Pin1 KO HdhQ111 Mice GSE64478: SLC25A41, PAX3, PERM1, LGALS4, NUDT16L2P
Up-regulated Insoluble Proteins In Cerebellum Of 8 Wk R6/2 Mice PXD004973: PSMC6, PCCA, B3GALT6, ICE1, IGHM
Up-regulated Insoluble Proteins In Cerebral Cortex Of 8 Wk R6/2 Mice PXD004973: CALD1, UBA6, SGIP1, BCKDHB, UBQLN4, UBQLN2, MRI1
Up-regulated Proteins In Cortex Of 10 Mon HD Q175 Mice Vs Q20 PXD005485: SLMAP, TFEB, DCC, ENPP6, GPRASP1, EWSR1, DAB2
Up-regulated Soluble Proteins In Cerebral Cortex Of 5 Wk R6/2 Mice PXD004973: SOCS6, EED, KIN, COCH, SERPINA3, PSEN1
